Organism: Rattus norvegicus
Source: Enrichr library DrugMatrix
Set type: genes differentially expressed in rat or human cells and tissues after a compound
Resource: https://ntp.niehs.nih.gov/drugmatrix/

Up-regulated or higher (304):
Abhd14b, Abhd8, Acaa1b, Acadl, Acsl4, Adi1, Akr1d1, Akr7a3, Alad, Ankrd13c, Ap2m1, Apcs, Apoa2, Apoe, Arf5, Arl1, Atp5f1d, Atp5pb, Atp6ap2, Atp6v1c1, Bckdhb, Bet1, Bkgd, Bola1, Bri3,
Btbd1, Bzw1, C13h1orf115, C1qbp, C4bpa, C8b, C9, Calm2, Calm3, Canx, Carhsp1, Cavin3, Cbr4, Ccdc47, Cd1d1, Cd302, Cd36, Cd99l2, Cdc42, Cdk1, Cdo1, Cela1, Ces1c, Cib2, Cideb,
Cisd1, Coa5, Comt, Copb2, Cops4, Cops9, Copz2, Cox19, Cox7a2l, Cp, Cpt1a, Crym, Csde1, Ctsf, Cul3, Cyb5a, Cyb5b, Cycs, Cyp2a2, Cyp2c11, Cyp2c22, Cyp2c6, Cyp2e1, Dctpp1, Degs1,
Uox, Dohh, Dpp4, Dpyd, Dpys, Dram2, Dusp7, Echs1, Eef2, Ei24, Eif4ebp1, Enpp2, Ephx1, Erlin1, Erp29, Etf1, Fabp7, Fam98a, Fcgrt, Fkbp1a, Fmo1, Fmo5, Gadd45gip1, Gamt, Gars1,
Gemin6, Gjb1, Gjd2, Glyatl2, Gnmt, Golga7, Grpel1, Gsta2, Gstm1, Gsta3, Gtf2b, Haao, Hacd2, Hadh, Havcr1, Hbp1, Herpud1, Hmgb2, Hnrnpa1, Hprt1, Hsd17b2, Hsd17b6, Hsd3b7, Hspb8, Hspe1, Hypk,
Igfbp2, Il1rap, Immt, Ipo7, Itih3, Itpa, Kansl1l, Kansl2, Klf9, Kynu, Lage3, Lamp1, Larp4b, Larp7, Lcat, Ldhal1, LOC100912041, LOC679725, LOC685548, Lypla2, Macroh2a1, Mal2, Maob, Marchf6, Mat1a,
Mbl1, Mdfic, Mgat1, Mgmt, Micos10, Mpc1, Mrfap1, Mrpl10, Mrpl16, Mrpl17, Mrpl28, Mrpl9, Mrps12, Mrps7, Mst1, Mtarc1, Mtarc2, Mtch2, Myd88, Nae1, Ndufa10l1, Ndufa5, Ndufb11, Ndufb8, Nedd8,
Nme1, Npm1, Nr0b2, Nr1i2, Nudt21, Osbpl9, Parl, Pbld1, Pck1, Pdia4, Pemt, Pgam1, Pgk1, Pgrmc1, Pmvk, Pnrc1, Pnrc2, Pole4, Polg2, Polr2g, Pon1, Ppa1, Ppif, Ppm1b, Ppp1cc,
Ppp2r1b, Prc1, Prdx4, Proc, Psma1, Psma6, Psmb10, Psmc1, Psmc5, Psmd11, Psme1, Psmg1, Ptgr1, Pxmp4, Rab11a, Rab29, Rab3ip, Rack1, Raly, Rbm25l1, Rdh5, Reln, RGD1563521, RGD1564906, Rheb,
Rita1, Rnf128, Rnf5, Rnh1, Rnls, Rpl23, Rpl39, Rps19, Rraga, Rrp7a, S100a16, S100b, Sar1b, Sc5d, Sccpdh, Scp2, Sdf2l1, Sec11a, Sec22b, Selenow, Sephs2, Serf2, Sf3b2, Sigmar1, Slc10a1,
Slc16a1, Slc17a5, Slc25a20, Slc2a2, Slc38a3, Slc3a2, Slc40a1, Slc6a13, Slco1a1, Smim14, Sorbs2, Sparc, Spp2, St3gal6, Stk38, Stradb, Stt3b, Sub1, Sult1b1, Sult1e1, Swi5, Tcea3, Thada, Timm13, Timm23,
Tjp1, Tle5, Tmed9, Tmem256, Tmem97, Tmt1a, Tram1, Trappc6a, Tspan12, Tubb4b, Tubb5, Ube2b, Ube2r2, Ube2z, Ubl4a, Ubqln1, Ugdh, Ugt2b15, Unc50, Upb1, Urod, Usp5, Vnn1, Vps29, Vtn,
Wbp2, Xylb, Yipf5

Down-regulated or lower (296):
Cmc1 Ugp2 Snw1 Tbca Rpl29 Capn15 Kmo Slc22a18 Park7 Dnajc3 Aldh6a1 Serp1 Lyve1 Cyp1a2 Fbxw5 Lipc Ang Pklr Sert1 Chchd3 Ppp1r3c Rbm39 Asgr1 Cyp51 Smad5
Aox1 Glul Ftcd Tat Lrp6 Ndufb5 Tcp1 Tmbim6 Mrpl27 Khk Cxcl12 Cth Pts Mvk Vmp1 C1qa Rpl12 Atp5f1a Atp5mc3 Ninj1 Pah Pnp Cbs Rps20 Gstt3
Jade1 Irak1 Itm2c Tyrobp Etfb Atp5mc2 Fam120a Rpl6 Dnase1l3 Ca3 Vkorc1 Lypla1 Psmb3 Retsat Puf60 Prph RT1-Da Ghdc Gls2 Cltc Sdc2 Gabarap Timm10 Gk Ndufb7
Gbe1 Adipor2 Rbbp7 Rps17 C2 Gc Fah Ppp4r3a Serpina10 Gnpnat1 Cdc50a Btf3 Dek Eci3 Smpd1 Serpind1 Napa Mxd4 Fabp1 Atp5mc1 Prodh2 Nrbp2 Usp18 Rps15 Ltap1
Ebpl Cpb2 Acox1 Selenop Serping1 Nme2 Numa1 Dcxr Ndufv2 Rpsa Nit2 Psma5 Ldha Rnase4 Mbd3 Mrpl41 Uso1 Nr1h3 Ppcs C1qc Cpn1 Zfp260 Rpl32 Mrps5 Vdac3
Acta2 Hsbp1 Acox2 P4hb Tmem14c Fth1 F10 Ndfip1 Fam162a Cope Inhbe Gckr Adora3 Hhex Avpr1a Alb Pcbp1 Fads1 Bcap31 Ahcy Pyroxd2 Wbp1l Pgrmc2 Serpina3c LOC120102456
Aldh3a2 Chpt1 C3 Rcl1 Sdhd Dstn Apoc1 Dus1l Eef1b2 Serpina3m Col18a1 LOC302085 Eif2s2 RGD1561181 Pon2 Csrp1 Nlgn2 Tst Acat1 Nudt4 Slpi Pxmp2 Msrb1 Azgp1 Agt
UGT1A6 C4bpb Ybx1 Dnpep Shmt2 Rab5if Slc25a25 Perp Hadhb Acss2 Cyp3a23-3a1 Tgoln2 Fbp1 Tmem254 Atp5f1c Mrpl18 Msmo1 Decr1 Cd74 Adh1c Isca2 Aadat Pabir1 Uqcrh Ehhadh
Tmem150a Cr1l Katnbl1 Crot Fgb Rarres2 Lgals8 Nrep Lactb2 Sumo3 Ppp2ca Hspa5 Ndufa3 Hibadh Cox7b Uqcrc2 Popdc2 Hao2 Rps8 Ran Mgst1 Ibsp Fetub Prdx1 Cox5a
Tpt1 Use1 Rpl10 Ndufs2 Os9 Rida Ppdpf Rps11 Rnaset2 Eef1g Rps3a Tmem183a Apoa5 Mrpl15 Sult2a1 Hmgcs1 Echdc2 Cyp3a18 Pdia5 Hspa8 Secisbp2l Tmem176a Mrps35 Arap1 Acly
Tln1 Tspan31 Abcc6 Baat Rbm8a Map2k5 RGD1565157 Tsc22d1 Ubl3 Hmga2 Nsdhl Fasn Hsd17b12 Slc25a30 C1qb Tm4sf4 Psma2 HSD3B As3mt Bach1 Sdf4 Prelid1 Stac3 Stard10 Fgf9
Akr1c14 Pccb Glod5 Atp5po Reep6 Ece1 Icam1 G6pc1 Sult1a1 Atp5mf Tsku Dgat2 Itih4 Hrg Pacc1 Manf Amfr Esd Wsb2 Cept1 Helz2

Gene set: Mifepristone-3 mg/kg in Corn Oil-Rat-Liver-1d
